# CPC006 NCIH596 6H-qs 11-10.0

Organism: Homo sapiens
Source: Enrichr library LINCS L1000 Chem Pert
Set type: genes differentially expressed after treatment with a drug or compound
Resource: https://clue.io/

Up-regulated or higher (86):
- ABCG1 (ATP binding cassette subfamily G member 1)
- ACAD8 (acyl-CoA dehydrogenase family member 8)
- ACVR1 (activin A receptor type 1)
- ADAMTS2 (ADAM metallopeptidase with thrombospondin type 1 motif 2)
- AGRN (agrin)
- ALPK3 (alpha kinase 3)
- AMACR (alpha-methylacyl-CoA racemase)
- APLNR (apelin receptor)
- ARHGAP33 (Rho GTPase activating protein 33)
- ARHGAP35 (Rho GTPase activating protein 35)
- ARID3B (AT-rich interaction domain 3B)
- ARSD (arylsulfatase D)
- ART4 (ADP-ribosyltransferase 4 (inactive) (Dombrock blood group))
- ASAP3 (ArfGAP with SH3 domain, ankyrin repeat and PH domain 3)
- ASMT (acetylserotonin O-methyltransferase)
- ATAD2 (ATPase family AAA domain containing 2)
- AURKA (aurora kinase A)
- B3GNT1
- BHLHE40 (basic helix-loop-helix family member e40)
- BTF3P11 (basic transcription factor 3 pseudogene 11)
- CACNB1 (calcium voltage-gated channel auxiliary subunit beta 1)
- CAPN10 (calpain 10)
- CARMIL1 (capping protein regulator and myosin 1 linker 1)
- CCND1 (cyclin D1)
- CD207 (CD207 molecule)
- CD79B (CD79b molecule)
- CDC14A (cell division cycle 14A)
- CHD7 (chromodomain helicase DNA binding protein 7)
- CIB2 (calcium and integrin binding family member 2)
- COPZ2 (coat protein complex I subunit zeta 2)
- CPOX (coproporphyrinogen oxidase)
- CTNND2 (catenin delta 2)
- DICER1 (dicer 1, ribonuclease III)
- DKK3 (dickkopf Wnt signaling pathway inhibitor 3)
- DNAJC4 (DnaJ heat shock protein family (Hsp40) member C4)
- DNAJC6 (DnaJ heat shock protein family (Hsp40) member C6)
- DPP4 (dipeptidyl peptidase 4)
- DTX3 (deltex E3 ubiquitin ligase 3)
- DYRK2 (dual specificity tyrosine phosphorylation regulated kinase 2)
- E2F3 (E2F transcription factor 3)
- EIF3G (eukaryotic translation initiation factor 3 subunit G)
- EMC7 (ER membrane protein complex subunit 7)
- EN1 (engrailed homeobox 1)
- ETHE1 (ETHE1 persulfide dioxygenase)
- FAM120A (family with sequence similarity 120 member A)
- FAM149B1 (family with sequence similarity 149 member B1)
- FAM153A (family with sequence similarity 153 member A)
- FBXL12 (F-box and leucine rich repeat protein 12)
- FUBP1 (far upstream element binding protein 1)
- GABRP (gamma-aminobutyric acid type A receptor subunit pi)
- GMNN (geminin DNA replication inhibitor)
- GP2 (glycoprotein 2)
- GPC4 (glypican 4)
- HFE (homeostatic iron regulator)
- HNRNPDL (heterogeneous nuclear ribonucleoprotein D like)
- HS2ST1 (heparan sulfate 2-O-sulfotransferase 1)
- ITGA2 (integrin subunit alpha 2)
- ITGA4 (integrin subunit alpha 4)
- KDM4B (lysine demethylase 4B)
- KERA (keratocan)
- LHFPL6 (LHFPL tetraspan subfamily member 6)
- MAP2K2 (mitogen-activated protein kinase kinase 2)
- MOCS2 (molybdenum cofactor synthesis 2)
- MTMR7 (myotubularin related protein 7)
- NCR3 (natural cytotoxicity triggering receptor 3)
- NPAS2 (neuronal PAS domain protein 2)
- NTRK2 (neurotrophic receptor tyrosine kinase 2)
- PCK2 (phosphoenolpyruvate carboxykinase 2, mitochondrial)
- PPIG (peptidylprolyl isomerase G)
- PPP1CA (protein phosphatase 1 catalytic subunit alpha)
- PPWD1 (peptidylprolyl isomerase domain and WD repeat containing 1)
- PRKX (protein kinase cAMP-dependent X-linked catalytic subunit)
- PROM1 (prominin 1)
- PTGDR (prostaglandin D2 receptor)
- PTPRF (protein tyrosine phosphatase receptor type F)
- PTPRO (protein tyrosine phosphatase receptor type O)
- RAB15 (RAB15, member RAS oncogene family)
- RENBP (renin binding protein)
- RNH1 (ribonuclease/angiogenin inhibitor 1)
- TANK (TRAF family member associated NFKB activator)
- TAPBPL (TAP binding protein like)
- TG (thyroglobulin)
- TM6SF1 (transmembrane 6 superfamily member 1)
- TMEM109 (transmembrane protein 109)
- ZNF329 (zinc finger protein 329)
- ZWILCH (zwilch kinetochore protein)

Down-regulated or lower (45):
- KAZN (kazrin, periplakin interacting protein)
- HUS1 (HUS1 checkpoint clamp component)
- ATRX (ATRX chromatin remodeler)
- CDK16 (cyclin dependent kinase 16)
- BAHCC1 (BAH domain and coiled-coil containing 1)
- ASMTL (acetylserotonin O-methyltransferase like)
- DUT (deoxyuridine triphosphatase)
- ADRB3 (adrenoceptor beta 3)
- ITGA8 (integrin subunit alpha 8)
- ATG12 (autophagy related 12)
- PTPRF (protein tyrosine phosphatase receptor type F)
- BNIP3 (BCL2 interacting protein 3)
- ADM (adrenomedullin)
- FDFT1 (farnesyl-diphosphate farnesyltransferase 1)
- ASIC3 (acid sensing ion channel subunit 3)
- KCND2 (potassium voltage-gated channel subfamily D member 2)
- CRY2 (cryptochrome circadian regulator 2)
- CALM1 (calmodulin 1)
- AJAP1 (adherens junctions associated protein 1)
- CDH2 (cadherin 2)
- CD33 (CD33 molecule)
- COLQ (collagen like tail subunit of asymmetric acetylcholinesterase)
- C6orf62 (chromosome 6 open reading frame 62)
- CDC14B (cell division cycle 14B)
- REEP4 (receptor accessory protein 4)
- USP22 (ubiquitin specific peptidase 22)
- OGDH (oxoglutarate dehydrogenase)
- BPESC1 (blepharophimosis, epicanthus inversus and ptosis candidate 1)
- ALMS1 (ALMS1 centrosome and basal body associated protein)
- NUP153 (nucleoporin 153)
- IGHM (immunoglobulin heavy constant mu)
- PKLR (pyruvate kinase L/R)
- MKNK1 (MAPK interacting serine/threonine kinase 1)
- PTK2B (protein tyrosine kinase 2 beta)
- EYA2 (EYA transcriptional coactivator and phosphatase 2)
- NR3C2 (nuclear receptor subfamily 3 group C member 2)
- TXN (thioredoxin)
- CD164 (CD164 molecule)
- NR3C1 (nuclear receptor subfamily 3 group C member 1)
- AK2 (adenylate kinase 2)
- ATP9A (ATPase phospholipid transporting 9A)
- QTGAL (queuosine-tRNA galactosyltransferase)
- RAB11FIP2 (RAB11 family interacting protein 2)
- APMAP (adipocyte plasma membrane associated protein)
- NPEPL1 (aminopeptidase like 1)
